Gene set: BC-78-NC89_0.01uM
Species: Homo sapiens
Database: Harmonizome dataset NIBR DRUG-seq U2OS MoA Box Gene Expression Profiles
Description: Dose=0.01uM, [(1R,3R)-1-methyl-1-(3-phenylpropyl)piperidin-1-ium-3-yl] 2-hydroxy-2,2-dithiophen-2-ylacetate, Muscarinic M3 Antagonists;Muscarinic M1 Antagonists;Muscarinic M2 Antagonists targeting CHRM3 (Novartis, 11191883)
Link: https://pubchem.ncbi.nlm.nih.gov/compound/11191883
Set type: drug perturbation
Association: gene-drug perturbation associations by differential expression of gene following drug perturbation
Measurement: gene expression by RNA-seq

Increased expression (1):
- RPL31 (ribosomal protein L31)

Decreased expression (1):
NUMA1
